Organism: Homo sapiens
Source: CM4AI KOLF21J CRISPRi Gene Perturbation Atlas, Harmonizome

Up-regulated genes (229):
KRTAP5-9, TBXAS1, GTF3C2, DEFB109B, GP2, SAMD7, CIMIP7, PRSS57, LAMB3, SLC31A2, PCDHA8, GSC, RNASE12, NARF, LOC102724877, PLAT, ABHD17C, DEFB134, TIMD4, GFRA3, AIPL1, HSD17B10, TNR, PCDHGB4, APOBEC3H,
UGT1A9, SRD5A2, TNFRSF13B, SPMIP7, FAM227B, NXPE1, PASD1, IGIP, OR52E8, MAP3K5, C10orf53, GPR33, LEP, IL21R, NTRK1, HSBP1, ALAS2, COL8A1, ZNF485, SPINK4, RGCC, TERF2IP, OR1L8, UNC45B, PSG8,
GABRA6, TBL2, POU2AF1, VAT1, ZCCHC12, TMOD4, CTRC, VWA5B2, APOH, C1QTNF8, MDFIC2, SOCS3, SETD7, PGGHG, NPFF, TTC9B, ST6GALNAC2, XPC, CCN5, CCDC154, DBH, MAGEB1, GALNT18, SMC1B, ENPEP,
DCP1A, TMEM14A, CASC3, PUSL1, SPRR2A, H3-5, MYO1A, H4C15, CFAP107, STRIP1, THEMIS, NAT16, CGB5, COL5A2, SERINC4, GLT8D2, ANKRD62, RTL9, FDPS, RIIAD1, CNOT12, PSD2, LRRC31, TBXT, KHSRP,
LYSMD4, PTPRC, GGT5, COXFA4L3, TEX29, SAP30, KCNMB1, GJB3, IDH1, SLC16A13, OPN5, RCCD1, MARCKS, MLN, FREY1, SUN3, C9orf152, FES, PDZD9, PTTG2, L3MBTL1, PCNX2, SKOR2, CD3D, C18orf63,
C1QL1, RPL23, SESN2, OR9Q1, PRSS22, FOXC1, ELMO3, ANKRD20A1, GDPD3, GSDMA, TBC1D7-LOC100130357, RSPO1, PYGO2, FCMR, FRAT2, CTAGE4, ABCD2, LIN7B, TMEM8B, PTGDR2, SCNN1G, MUC5B, NCR3, OR2T8, CD163,
FAM32A, KCNN2, TMPRSS15, ST8SIA4, THPO, GARIN6, OR5A1, KLK11, CELA2A, JAML, ADGRG1, AOC1, MIOX, PLB1, DBX2, TENT5B, OR8A1, TPTE, KLHL1, BCL2L15, PCDHGB3, CIROZ, ZNF439, GPR156, IFNK,
APOL5, RPL35A, MAP3K7CL, IL17F, SH3TC1, PRSS37, C8orf89, TMEM79, GOLGA6A, SPMIP1, PTPN7, PCDHB9, AGAP6, CHCT1, RHOC, TUBB, H2AC21, SMIM22, TEX53, CDC37, UGT2B7, P2RX6, PRG4, HMCES, SULT1A2,
CMPK2, ZGLP1, HKDC1, SKOR1, BTK, ADTRP, ALOX15B, AQP7, LYZ, EOMES, SLC6A1, CCDC88B, GPR6, S100A1, ABCA8, C2CD4A, BARHL2, TGM2, CFHR3, PLEKHD1, IL22RA1, PAX3, UBQLN3, APLP1, ASCL1,
LRRC24, PPDPFL, IL23R, HRH1

Silenced gene: SPNS1
